Organism: Homo sapiens
Source: Harmonizome dataset LINCS L1000 CMAP Signatures of Differentially Expressed Genes for Small Molecules
Set type: small molecule perturbation
Association: gene-small molecule associations by differential expression of gene following small molecule perturbation
Measurement: gene expression by L1000 assay

Increased expression (44):
CDH11, IFI6, NSG1, IFIT1, SERPINE2, CTSG, NR2F2, ETS1, CXCL8, PEG3, MX1, COMP, PIP, SF1, PEG10, HBB, SERPINF1, MYBL1, WT1, CX3CR1, UCHL1, GOLGA8A, VCAM1, PAN2, PBX3,
GCH1, MFAP5, ADGRG6, BCHE, LYN, KRT14, ISG15, 1060P11.3, KRT81, FOS, MARCKS, GOLGA8B, CXCL12, MT1E, GATM, LPL, CEP15, MATN2, TARP

Decreased expression (42):
- ADH5 (alcohol dehydrogenase 5 (class III), chi polypeptide)
- PDLIM5 (PDZ and LIM domain 5)
- ENPP2 (ectonucleotide pyrophosphatase/phosphodiesterase 2)
- RGCC (regulator of cell cycle)
- EPAS1 (endothelial PAS domain protein 1)
- FKBP11 (FKBP prolyl isomerase 11)
- TPM2 (tropomyosin 2)
- MMP12 (matrix metallopeptidase 12)
- YTHDF1 (YTH N6-methyladenosine RNA binding protein F1)
- TMPRSS2 (transmembrane serine protease 2)
- PLCB1 (phospholipase C beta 1)
- GPRC5A (G protein-coupled receptor class C group 5 member A)
- TPPP3 (tubulin polymerization promoting protein family member 3)
- UBXN7 (UBX domain protein 7)
- AMIGO2 (adhesion molecule with Ig like domain 2)
- EMP1 (epithelial membrane protein 1)
- MYOF (myoferlin)
- MAFF (MAF bZIP transcription factor F)
- SFRP1 (secreted frizzled related protein 1)
- ST18 (ST18 C2H2C-type zinc finger transcription factor)
- SERPINB1 (serpin family B member 1)
- KIF5B (kinesin family member 5B)
- PODXL (podocalyxin like)
- SLC7A7 (solute carrier family 7 member 7)
- FBLN1 (fibulin 1)
- DKK3 (dickkopf Wnt signaling pathway inhibitor 3)
- AREG (amphiregulin)
- SPTLC2 (serine palmitoyltransferase long chain base subunit 2)
- PLPP3 (phospholipid phosphatase 3)
- IL1R1 (interleukin 1 receptor type 1)
- PRSS21 (serine protease 21)
- MET (MET proto-oncogene, receptor tyrosine kinase)
- MYH11 (myosin heavy chain 11)
- STXBP2 (syntaxin binding protein 2)
- EFEMP1 (EGF-like fibulin extracellular matrix protein 1)
- NEDD9 (neural precursor cell expressed, developmentally down-regulated 9)
- GLUL (glutamate-ammonia ligase)
- DRAM1 (DNA damage regulated autophagy modulator 1)
- PLIN3 (perilipin 3)
- TGM2 (transglutaminase 2)
- HEY1 (hes related family bHLH transcription factor with YRPW motif 1)
- STAT3 (signal transducer and activator of transcription 3)

Gene list: BRD-A45540146_KI20227_HT29_24_h_0.04_um
